# REST INHIBITION HUMAN GSE40695 CREEDSID GENE 1710 UP

Organism: Homo sapiens
Source: ChEA3 benchmark signatures
Content: genes that go up after a single transcription factor is knocked out, knocked down or overexpressed (GEO study)

Genes (261):
LPCAT1, RALGDS, FSTL5, ZNF578, MPP1, SHLD2P1, CERT1, ANAPC5, FRY, KIAA0825, ISYNA1, ARHGEF6, AADACL3, CYRIA, TENM2, SAMD13, BBS2, KIF27, SEMA3A, MANBA, GABRA3, INTS2, BNIP3, NT5DC1, GRM1,
SPRY1, SNAP25, COMMD3, FLRT1, CNTN3, SERINC5, CDH6, EYA1, GRID2, DMXL1, CADM2, GPR158, S100A1, SNX30, ASPN, ERO1B, SULF1, CMTM8, HIPK3, THSD7A, STXBP3, CDH8, VPS13C, ANK3, STX3,
RGL1, ZBBX, MAML2, PLCL1, SLC40A1, LRRC7, SLC41A2, PLAG1, C5, PCMTD1, LRRC1, XKR4, MCM9, TRAPPC9, PPCS, UST, PYGL, ENO2, DSEL, MYCBP2, CLVS2, RIGI, ANGPT1, SYN3, CDH10,
ANGPTL1, MFSD8, SSH2, CPEB4, ARRDC3, ADAMTS3, BMPR1A, RAB27B, TMTC2, B2M, TMEM161B, CHST9, ABHD16B, DOCK3, ABHD6, KBTBD8, PIK3CA, KDSR, COL14A1, B4GALT5, HSD17B6, RNF213, B3GALT1, PRIMPOL, TFRC,
SECISBP2L, NPY5R, DNAI4, TPTE2, BLTP1, KCNB1, ADAMTS6, SYT1, PDE3A, NAALADL2, ZNF474, NDST3, JMY, DPYD, CRB1, DGKA, ZFP2, BBOX1, ZFAND2A, TMC7, FAT3, SEMA3C, TAPT1, PGM3, SNORA70G,
HSPA6, GPR137B, TRIM9, GCLC, RAB11FIP2, CALCRL, ASS1, ATOSA, DMGDH, HERC1, LHFPL3, NR1D2, CD274, GALNT7, GPR18, MIGA1, KCNT2, OPRK1, KLHL4, TSPAN7, EPB41L4B, NIM1K, NAAA, CUBN, SLC66A3,
PRKCD, NFIX, PCLO, TCAIM, OPN1SW, GKAP1, EPHA3, UGCG, STXBP5L, CTSL, WDR17, TMOD2, ZCWPW2, SPATA7, RAB29, SESN3, JAK1, APOBEC4, BTG1, ITGB4, ROBO2, ANKRD42, MAN2A1, LYST, SEMA6A,
SLC17A8, NEGR1, TRIM61, SLC4A4, HSPA1A, LTA4H, SCG2, RCAN2, CLCN3, SYNPR, SMG1P5, GPCPD1, EFCAB7, PIK3CB, GLCE, MMRN1, GLRB, UNC80, CCDC102B, CALB1, CNTNAP5, ZNF404, FIBIN, PIP4P2, SLC30A4,
ITPRID2, TMEM116, RNF145, ZNF230, EEIG2, KITLG, ANKRA2, GRIN2B, MOSPD1, TFAP2B, FREM2, KLHDC1, MAP7, MYO9A, NRSN1, HP, ENO3, MMAA, SLC44A1, PDC, SCARNA14, SAT1, SLC16A6, AMZ2P1, F8,
GNAL, SLC7A11, ATG2B, GRIA4, STN1, LEFTY2, ELMOD1, SV2C, CCDC146, MEF2C, ADCY8, HERC4, TAS2R31, GPD1L, SLC9A7, CRYL1, USP2, KLHL1, NRXN3, OPHN1, HSD17B11, ATP1B2, MGAT4A, SLC7A3, LRCH2,
LRBA, SERPINI1, RHBDL3, CNOT6L, HSPA4L, ANKRD44, BTBD8, PMP2, TMEM62, CXCL10, SYT4
